Gene list: CPC006 VCAP 24H-px12-30.0
Species: Homo sapiens
Database: Enrichr library LINCS L1000 Chem Pert
Set type: genes differentially expressed after treatment with a drug or compound
Resource: https://clue.io/

Up-regulated or higher (109):
AASS, ACTB, ADCYAP1, ADH5, AKR1C3, AKT1, ALOX5AP, AMPH, ANKRA2, ANKRD12, AP3S2, APIP, APOBEC3G, APOE, APPBP2, ARHGAP12, ARHGEF3, ASIC2, ASPN, ATG9A, ATP5MJ, ATRAID, AURKA, BCLAF1, BNC2,
BOP1, C11orf71, CACNA1I, CACNG5, CAD, CALM1, CASKIN2, CAT, CCDC144A, CCDC92, CD81, CDHR1, CDKN2A, CDKN2D, CEP68, CFH, CFLAR, CGGBP1, CLEC4A, CLN3, CLU, COQ8A, CRB1, CREB1, CREB3L1,
CTDP1, DCAF11, DIO3, DPM2, DYNC1LI1, EGFR, EIF4G3, ENSA, ENTREP3, EP300, ERG28, ERLIN1, ETV2, FBXO9, FERMT2, GAPDH, GPER1, GRIK1, GRM8, GTF2E2, HAX1, HBB, HEMK1, HIGD2A, HLF,
HOMER2, HSD17B11, IFNA14, ITGBL1, JPT2, KIF18B, LAP3, MAP4K5, MIA2, NFIL3, NPRL3, NTRK2, OXCT1, PKLR, PKP3, PNOC, PRCP, PTK2B, QKI, SKIC2, SMARCA4, SPACA9, SPAG7, STX1A, SYNGR3,
TERT, TGM2, TP53, TPI1, TSC22D3, WASHC3, XBP1, ZNF329, ZWINT

Down-regulated or lower (55):
- CRK (CRK proto-oncogene, adaptor protein)
- PROS1 (protein S)
- PAICS (phosphoribosylaminoimidazole carboxylase and phosphoribosylaminoimidazolesuccinocarboxamide synthase)
- GABRQ (gamma-aminobutyric acid type A receptor subunit theta)
- APOOL (apolipoprotein O like)
- CHMP6 (charged multivesicular body protein 6)
- SMNDC1 (survival motor neuron domain containing 1)
- HS3ST1 (heparan sulfate-glucosamine 3-sulfotransferase 1)
- COPB2 (coat protein complex I subunit beta 2)
- NIPSNAP1 (nipsnap homolog 1)
- HLA-DRA (major histocompatibility complex, class II, DR alpha)
- C6 (complement C6)
- CTTN (cortactin)
- AKR1C1 (aldo-keto reductase family 1 member C1)
- HMGCR (3-hydroxy-3-methylglutaryl-CoA reductase)
- CRISP3 (cysteine rich secretory protein 3)
- CCPG1 (cell cycle progression 1)
- RASA1 (RAS p21 protein activator 1)
- GABRE (gamma-aminobutyric acid type A receptor subunit epsilon)
- RREB1 (ras responsive element binding protein 1)
- MRPL19 (mitochondrial ribosomal protein L19)
- CDT1 (chromatin licensing and DNA replication factor 1)
- GPX1 (glutathione peroxidase 1)
- CCNF (cyclin F)
- GABPB1 (GA binding protein transcription factor subunit beta 1)
- APBB2 (amyloid beta precursor protein binding family B member 2)
- B4GALT7 (beta-1,4-galactosyltransferase 7)
- DKC1 (dyskerin pseudouridine synthase 1)
- ACSL5 (acyl-CoA synthetase long chain family member 5)
- ASAP3 (ArfGAP with SH3 domain, ankyrin repeat and PH domain 3)
- BAHCC1 (BAH domain and coiled-coil containing 1)
- PCLAF (PCNA clamp associated factor)
- RPL39L (ribosomal protein L39 like)
- COBLL1 (cordon-bleu WH2 repeat protein like 1)
- LPGAT1 (lysophosphatidylglycerol acyltransferase 1)
- HGFAC (HGF activator)
- RBM6 (RNA binding motif protein 6)
- FER1L4 (fer-1 like family member 4 (pseudogene))
- CTNNA1 (catenin alpha 1)
- ZMYM2 (zinc finger MYM-type containing 2)
- CPNE6 (copine 6)
- QTGAL (queuosine-tRNA galactosyltransferase)
- EFCAB14 (EF-hand calcium binding domain 14)
- ANXA2P3 (annexin A2 pseudogene 3)
- GNA11 (G protein subunit alpha 11)
- NFIB (nuclear factor I B)
- PSMG1 (proteasome assembly chaperone 1)
- CCDC15 (coiled-coil domain containing 15)
- ARHGAP35 (Rho GTPase activating protein 35)
- GH1 (growth hormone 1)
- CEP290 (centrosomal protein 290)
- GATA2 (GATA binding protein 2)
- PRKACA (protein kinase cAMP-activated catalytic subunit alpha)
- CDK19 (cyclin dependent kinase 19)
- CYP1A1 (cytochrome P450 family 1 subfamily A member 1)
